Organism: Homo sapiens
Source: Harmonizome dataset LINCS L1000 CMAP CRISPR Knockout Consensus Signatures
Set type: gene perturbation
Association: gene-gene associations by differential expression of gene A following perturbation of gene B
Measurement: gene expression by L1000 assay

Increased expression (250):
SFN, AKR1B10, MYBPC1, HOPX, FXYD3, TM4SF1, KRT6A, S100A7, EGR2, CHRDL1, CRYAB, PTN, ACTA1, AKR1C3, COQ8A, GPX3, ALDH1A1, TTN, IFI27, PI3, KRT6B, NPY1R, MALL, SERPINB1, KRT14,
DSP, BAG2, S100A14, TNFSF10, CRCT1, ALDH3A1, CXCL13, CKM, KRT16, HILPDA, ADAMTS5, TCTA, NRCAM, ID4, IFI44L, MS4A4A, HSPB8, H2BC12, SPARCL1, SULT1C2, MGP, PTGER4, RNF128, RNASE1, CD69,
SERPINB2, GLIPR1, CLEC3B, PDK4, ADO, KLHL41, C1QA, COG7, RBM47, IFIT1, S100A10, TMEM267, FIS1, EMP1, FABP5, ACTN2, BPGM, CAV1, C1S, LMO3, IGFBP6, SPRR1B, KRT19, KYNU, ABCA8,
FABP7, PPIC, SORBS1, APOLD1, GPRC5A, AREG, VAMP8, TSPAN7, RABAC1, NPIPB3, TPD52L1, ZNF518A, PTER, MYOT, RCAN2, TMPRSS11E, KRT7, NR0B1, TMEM176B, SLN, SLC26A2, PDGFD, MYL2, PTHLH, CRYBG1,
AGT, FHL1, RHOB, CHP1, ISG20, PDE4DIP, APOBEC3G, SYT1, OGN, CDC20, POSTN, KRT8, TPM2, SFRP1, CXCL5, PGBD5, GPR65, AMDHD2, SPRR3, EGR1, MYL1, AOC1, ATP1A2, SPTBN1, P2RX4,
CLIC3, CCL4, TMEM135, AKAP7, EPB41L3, TP53I3, COL14A1, DMPK, SAT1, SLC2A5, SMPDL3A, FN1, FKBP11, SLC16A4, FBLN1, RIOK3, AGR2, SPRR2B, GSTA4, PCSK5, TFF1, TST, APOD, MYOF, CRIPT,
CHI3L2, RHOBTB3, RBM34, TNNC1, VLDLR, LYN, C1QB, DEPP1, CSTA, ACTC1, KRT81, CXCL11, ADH1B, SLC1A3, KRT5, TANK, SLC16A1, PGAM1, KRT17, ELP5, DAPK1, RSAD2, SLC4A4, UPP1, ETNK1,
PAGE4, TNNC2, DUSP5, TMEM14A, ITM2A, DSC2, VSNL1, BSG, SIRT3, ADA, HEPH, PLPP3, CD86, PHACTR2, PDLIM5, IFI6, PRR5, SPINT2, TSPAN8, CENPU, ECM2, RGS5, TOX, ATF3, MYH2,
CYP24A1, AIM2, TRIM16, VSIG4, ME2, ZEB2, HTR2B, ABLIM1, CAV2, TAPBPL, IGFBP5, KLRC3, MS4A6A, MT1E, TFEC, LGALS3BP, ITGA7, SPATS2L, CSRP3, FOSL2, SMPX, IL1A, TARBP1, NAMPT, EFEMP1,
MAP3K8, LYPD3, ADIRF, MT1M, TUBB2A, ABCG2, PHLDA2, PTPRD, LMOD1, NPC2, CCL8, MB, CPPED1, PALLD, IL1R2, DSG3, GCLC, TSPAN13, SLC26A3, CHIC2, C3, PRF1, DTNA, EFHD1, ABCB1

Decreased expression (249):
LSM5, GNAS, NFATC3, CYP4B1, ESR1, DEFA4, CAMP, ARG1, LCN2, RAPSN, MMP9, PF4, TBC1D9, DEGS1, SCGB2A1, HOXC6, PRAME, CIAO3, RIPK4, HAL, NAV2, PRG2, LTB, PRKACB, ITGA2B,
MSLN, MFAP3L, ACAT2, VNN1, ZFP36L1, MYH10, BCHE, CXADR, PHF20, ARHGAP29, CCDC47, CEMIP, XPNPEP1, HS2ST1, LY75, HMGA1, CD4, L1CAM, AQP3, MUC4, CDH11, QPCT, THBS2, MUC16, RCN2,
KCTD12, CLC, G0S2, PTPN3, RPS17, HNRNPA0, TFPI2, CRISP3, ADGRG6, CEACAM8, CLEC1B, MARCKS, MKNK2, ATP5F1E, ARNT2, SMARCD2, NSG1, MOK, SV2A, CYP4F3, TCN1, SLC39A8, GNG5, BAX, TFR2,
PRPF4, ALCAM, COL10A1, HOXD1, PCYOX1L, ZMYND8, CTDSPL, ADGRA3, HBD, GATAD2A, IGFBP2, PCOLCE, SCUBE2, LMNB1, ATP7B, PCLO, TOB1, RPS27L, MMP8, AUTS2, NXN, LYZ, FKBP10, PGLYRP1, NBPF10,
ACP2, RAD23B, HOXC10, CBS, FARP1, SLC44A4, CPS1, TWSG1, LOXL1, NPTX1, NUP93, MPO, KIFC1, TNC, CDC7, PIK3C2B, DMBT1, PPP3CA, GLS2, PDIA3, THOC2, BPI, YWHAB, CSNK1E, IARS2,
SLC20A1, SLC6A15, SLC43A3, DYRK2, CXCL14, HCRT, TIMM22, SLC35E2B, TDO2, WIPI1, ADD3, STAT3, GSS, LRP5, PAX5, WWC1, CPNE1, RELN, S100A12, ZBTB18, ELAC2, UBE2E3, BCL11A, SCARB2, CD40,
RGS4, PLA2G4A, EHF, GGCT, NSMF, VPS51, MALT1, SERPINA7, MMP1, SLCO1B3, IL6ST, UQCRH, PRSS21, CCNF, PLXNA1, IFT57, GPC1, CYFIP2, EFHC2, CHIT1, SHB, RAG1, GANAB, CTSG, ATP1A1,
ASRGL1, SCGB1D2, TMEM204, SLC7A8, SF3B2, RAD9A, FKBP5, ATP2A3, TRAK2, CYP2B6, ERBIN, EMX2, ANP32B, CHST1, HAMP, CHRNA3, TRIM44, RBL2, TERF2, FANCI, TSPYL5, SMARCA1, KRT2, KPNB1, POGLUT2,
COL18A1, SSX2IP, LRRC47, ATP10B, ADAM19, EMILIN1, CHD4, AQP9, CRP, LORICRIN, NUDC, ZNF395, PLA1A, AFM, CELSR1, ALOX5, P4HA1, RBM39, OGDHL, ATP2B2, PNPLA3, FGFR2, PCNP, HOXB5, CHD9,
FOXJ1, SCAND1, PHF10, CCDC28B, CDC25A, MAOA, BPIFA1, FADS1, DAXX, SLC22A1, SRSF4, NUAK1, C4BPA, MTMR4, ARMCX2, CCL21, LIG1, FAM171A1, ODC1, GSTM3, SNRPF, ITGB3, RETN, THAP12

Set: ADCY3
adenylate cyclase 3. This gene encodes adenylyl cyclase 3 which is a membrane-associated enzyme and catalyzes the formation of the secondary messenger cyclic adenosine monophosphate (cAMP). This protein appears to be widely expressed in various human tissues and may be involved in a number of physiological and pathophysiological metabolic processes. [provided by RefSeq, Jul 2008] (NCBI Entrez Gene Database, 109)
Link: https://ncbi.nlm.nih.gov/gene/109
